# Haloperidol-77 uM in DMSO-Rat-Primary rat hepatocytes-0.67d

Organism: Rattus norvegicus
Source: Enrichr library DrugMatrix
Set type: genes differentially expressed in rat or human cells and tissues after a compound
Resource: https://ntp.niehs.nih.gov/drugmatrix/

Up-regulated or higher (355):
A2m, Abcc2, Abcf2, Abhd2, Abi1, Acadm, Acads, Acsl1, Acta2, Actl6a, Acy1, Adora3, Adtrp, Afg3l2, Ahcy, Ak3, Akr1a1, Akr1b15, Akr1c14, Ang, Anp32a, Anxa5, Apoa1, Apoa2, Apoc1,
Apoe, Arf4, Arfgef1, Arpin, Asns, Atp5mc3, Bag3, Banf1, Baz1b, Brd2, Bri3, Bysl, Bzw1, C13h1orf115, C3, C9, Cacul1, Canx, Casp4, Ccdc51, Ccng1, Cdh1, Cdkn1a, Cfi, Chmp5,
Chst10, Clta, Clu, Cnot7, Cnppd1, Cnpy3, Cog2, Copa, Copb2, Copg1, Cops4, Cp, Creg1, Ctf1, Cth, Ctsf, Ctsl, Cul3, Cxcl1, Cxcl16, Cyp1a2, Cyp2a2, Cyp2c6, Cyp2e1, Cyp3a18,
Cyp3a23-3a1, Cyp51, Dctn5, Ddx1, Ddx24, Ddx39a, Dgat2, Dkc1, Dnajc3, Dnase2b, Dnpep, Dohh, Dram2, Dstn, Dusp2, Dusp22, Echs1, Eef1b2, Eef2, Eif3a, Eif4a1, Eif4e2, Emc10, Epcam, Ephx1,
Erlin1, Esd, Etf1, Fads1, Fat1, Fbxl5, Fbxw11, Fetub, Fez2, Fth1, Gars1, Gclc, Gdi2, Gfer, Glmp, Glod5, Gnai3, Golga7, Gpat4, Gpx2, Grpel1, Gspt1, Gsta2, Gstm1, Gstp1,
Gypc, Hao2, Hcfc1r1, Herc4, HIAT1, Hikeshi, Hipk2, Hmga2, Hmgn1, Hmox1, Hnrnpf, Hsd17b6, Hspa5, Hspa8, Hspb8, Hspe1, Iars1, Ibsp, Il1rap, Inhbe, Itgb1, Itih4, Itprid2, Kansl1l, Kcna2,
Kdelr1, Klf4, Klf6, Pnp, Kmt5c, Lamp2, Ldha, Ldhal1, Lrrc42, Lsr, Lypla2, Mal2, Manba, Map2k1, Mapk6, Med1, Mgat3, Mgat4b, Minpp1, Mmp2, Mpp1, Mrpl16, Mrpl41, Mrpl9, Mrps23,
Mrto4, Msmo1, Mst1, Mtmr9, Mtus1, Myadm, Myh9, Naxd, Ndufb10, Nek9, Ninj1, Nlgn2, Nme1, Nploc4, Npm1, Nptxr, Nr0b2, Nr1h3, Nupr1, Oser1, Osgin1, P4hb, Pabir1, Pacc1, Paics,
Park7, Pcbp1, Pccb, Pdcd6, Pdia4, Pdk2, Pdlim5, Pecr, Pelo, Pgap6, Pgrmc1, Phb2, Phlda3, Pi4ka, Pigr, Pkp2, Plat, Plbd2, Plk2, Plpp5, Plrg1, Pmvk, Polr3a, Pon1, Popdc2,
Ppif, Ppm1b, Ppp1cb, Ppp1r15a, Prdx1, Prkci, Prkra, Prph, Psma1, Psma4, Psmb10, Psmb7, Psmc1, Psmd13, Psmd2, Psmd5, Psme3, Psme4, Pten, Ptgr1, Ptprj, Pttg1ip, Rab21, Rab5if, Ran,
Rarres2, Rars2, Rbbp7, Rbm10, Rbm3, Reep6, Rfwd3, RGD1561117, RGD1561181, RGD1563521, Rhoa, Rnf10, Rnf130, Rnh1, Rpl10, Rpl10a, Rpl12, Rpl23, Rpl39, Rps11, Rps15, Rps19, Rps6, Rrp7a, Rsad2,
S100a10, Sars1, Sc5d, Scamp2, Sdcbp, Sdhb, Sec22b, Selenbp1, Selenof, Selenop, Serp1, Serpina10, Serpina3c, Serpina3m, Serpina3n, Sert1, Sertad1, Sf3b2, Sft2d1, Skap2, Skic8, Slc27a2, Slc2a1, Slc2a2, Slc35e3,
Slc35f5, Slc3a2, Slc40a1, Slc48a1, Slc4a4, Smad5, Smim14, Snx3, Sod2, Sorbs2, Sox4, Spp2, Srsf5, Srxn1, Stap2, Stbd1, Stip1, Stk38, Sult1a1, Sult1e1, Sypl1, Tacr1, Taldo1, Tbca, Timm13,
Timm8a1, Tm4sf4, Tm9sf2, Tmed2, Tmem205, Tmem222, Tmem256, Tpm4, Tpp1, Tpt1, Trappc10, Trim28, Ttn, Tuba1b, Tubb4b, Tubb5, Ube2j2, Ubl3, Ubqln1, Ubr7, Ugdh, Usp5, Vdac2, Vkorc1, Vmp1,
Vps11, Vps51, Wdr83os, Ybx1, Ywhah

Down-regulated or lower (245):
Slc22a18, Puf60, Alb, Nup37, Aldh3a2, Mterf4, Sptbn1, Pum3, Eef1g, RGD1564906, Cfl1, Mrps35, Dpm2, Itih3, Bex3, Rnls, Stmp1, Rraga, Rpl32, Pts, Polr2g, Smpd1, Gpnmb, Grk2, Pgam1,
C1qbp, Pgm2l1, Wdr13, Dnajc15, Snrpel1, Tars1, Cd63, Mgmt, Cdc42, Dot1l, S100a16, Tcp1, Enpp3, Grhpr, Gadd45gip1, Ndufb11, Comtd1, Rps20, Txn1, Parp2, Cavin3, Ttc19, Echdc1, Rps3a, Ndufb5,
Psma6, Slc22a1, Mmp14, Kcnj8, Eif2s2, Cdh17, Bms1, Mat2b, Ca3, Vdac3, Tulp3, Mrpl27, Naxe, Dynll1, Dalrd3, Atp5mc2, Pole4, Vps29, Lcn2, Ccz1, Atp6ap2, Calm2, Bsg, Cisd3, Mast4,
Il15, Cyp2c11, Prkd2, Sh3bgr, Ube2g2, Parp16, Ephx2, Ndufaf8, Prdx2, Rps5, Ddi2, Gnb1, Cope, Esam, Ufsp2, Ndufa5, Pnrc1, Gc, Sub1, Dst, Pfdn5, Uqcrh, Fnbp4, Jtb, Flna,
Use1, Mrpl17, Rnf19a, Havcr1, Cyp1a1, Cox7a2l, Nedd8, Rbm8a, Rheb, LOC120101643, Cops9, Prelid1, Acadl, Ostf1, Snx5, Clcc1, Tprg1l, Tmod3, Wsb2, Tmem50a, Lgals3bp, Atp5po, Tmed9, Btg2, Cnn3,
Hdhd5, Gusb, Guk1, Npc2, Uqcrc2, Cr1l, Comt, Cd2ap, Ube2r2, Wdr1, Fcgrt, Cox5a, Ndufa3, Acaa2, Trak2, Urod, Rps17, Hrg, Ajuba, Cxcl9, Erp29, Sec11a, Tmem43, Ppa1, Itpa,
Dhrs1, Snw1, Psma5, Btf3, Dio3, Swi5, Selenoh, Tln1, Cd14, Sod1, Thoc5, Babam1, Adam15, Rpl6, Mrfap1, Rbp1, Polr1h, Usp48, Rack1, Larp7, Slc31a2, Armc10, Lamp1, Tes, Cdv3l1,
Lrp2, Gbe1, C1h11orf98, Cib1, Atg12, Rnps1, Fam111a, Mtarc2, Rps10, Rpl21, Hp, Lurap1l, Sumo3, Rpl29, Pdlim1, Cisd1, Ntmt1, Psmb3, Urah, Pqbp1, Yrdc, Rps8, Aplf, Pgk1, Usp18,
Tgm2, Mdh2, Atp6v1f, Agrn, C2, Zfp36l1, Tmem11, Xpo7, LOC684894, Slc2a9, Atp5pb, Pdrg1, Nme3, Lbp, Tsku, Stx4, Tceal9, Sft2d2, C5h1orf174, Xpo1, Ndufb7, Immt, Eif4ebp1, Wfdc2, Ndufb8,
Clk2, Pdcd6ip, Adss2, Slc25a3, Arhgef7, Dus1l, Cstb, Srsf11, Zwint, Churc1, Dsp, Cdc50a, Nme2, Rnaset2, Atp5f1c, Nfe2l2, Kdelr2, Tmem128, Macroh2a1, Psme1
